Organism: Homo sapiens
Source: Harmonizome dataset Tahoe Therapeutics Tahoe 100M Perturbation Atlas
Set type: drug perturbation
Association: gene-drug perturbation associations by differential expression of gene following drug perturbation
Measurement: gene expression by RNA-seq

Increased expression (100):
- IL1RAPL1 (interleukin 1 receptor accessory protein like 1)
- POTEF (POTE ankyrin domain family member F)
- PALM2AKAP2 (PALM2 and AKAP2 fusion)
- MSN (moesin)
- DPYD (dihydropyrimidine dehydrogenase)
- GRB10 (growth factor receptor bound protein 10)
- MAP4K4 (mitogen-activated protein kinase kinase kinase kinase 4)
- PLEC (plectin)
- SLC35F3 (solute carrier family 35 member F3)
- B4GALT5 (beta-1,4-galactosyltransferase 5)
- BCAR3 (BCAR3 adaptor protein, NSP family member)
- RASAL2 (RAS protein activator like 2)
- MYH9 (myosin heavy chain 9)
- SULF1 (sulfatase 1)
- PDE4D (phosphodiesterase 4D)
- ZC3HAV1 (zinc finger CCCH-type containing, antiviral 1)
- EGFR (epidermal growth factor receptor)
- HSPG2 (heparan sulfate proteoglycan 2)
- ACTN4 (actinin alpha 4)
- WARS1 (tryptophanyl-tRNA synthetase 1)
- PICALM (phosphatidylinositol binding clathrin assembly protein)
- PCDH1 (protocadherin 1)
- ST3GAL6 (ST3 beta-galactoside alpha-2,3-sialyltransferase 6)
- DDX60L (DExD/H-box 60 like)
- KRT14 (keratin 14)
- CALB1 (calbindin 1)
- TPM3 (tropomyosin 3)
- RAD51B (RAD51 paralog B)
- SMYD3 (SET and MYND domain containing 3)
- THSD4 (thrombospondin type 1 domain containing 4)
- AKAP13 (A-kinase anchoring protein 13)
- ANO1 (anoctamin 1)
- OSMR (oncostatin M receptor)
- HERC4 (HECT and RLD domain containing E3 ubiquitin protein ligase 4)
- BLCAP (BLCAP apoptosis inducing factor)
- MTSS1 (MTSS I-BAR domain containing 1)
- LUZP1 (leucine zipper protein 1)
- ZNFX1 (zinc finger NFX1-type containing 1)
- KIAA1217 (KIAA1217)
- ZSWIM6 (zinc finger SWIM-type containing 6)
- MACF1 (microtubule actin crosslinking factor 1)
- GBE1 (1,4-alpha-glucan branching enzyme 1)
- PTPN12 (protein tyrosine phosphatase non-receptor type 12)
- LAMC2 (laminin subunit gamma 2)
- PTHLH (parathyroid hormone like hormone)
- MAML2 (mastermind like transcriptional coactivator 2)
- CDH11 (cadherin 11)
- SOX13 (SRY-box transcription factor 13)
- CDKN2A (cyclin dependent kinase inhibitor 2A)
- TSC22D1 (TSC22 domain family member 1)
- EXOC4 (exocyst complex component 4)
- LRP1B (LDL receptor related protein 1B)
- AMOTL1 (angiomotin like 1)
- DCBLD2 (discoidin, CUB and LCCL domain containing 2)
- NAV2 (neuron navigator 2)
- SRRM2 (serine/arginine repetitive matrix 2)
- KCTD12 (potassium channel tetramerization domain containing 12)
- EPB41L1 (erythrocyte membrane protein band 4.1 like 1)
- MPRIP (myosin phosphatase Rho interacting protein)
- DIAPH1 (diaphanous related formin 1)
- SULF2 (sulfatase 2)
- DOCK4 (dedicator of cytokinesis 4)
- NCOR2 (nuclear receptor corepressor 2)
- RABGAP1L (RAB GTPase activating protein 1 like)
- APP (amyloid beta precursor protein)
- CAPRIN2 (caprin family member 2)
- JAK2 (Janus kinase 2)
- IFI44L (interferon induced protein 44 like)
- EXT1 (exostosin glycosyltransferase 1)
- DDAH1 (dimethylarginine dimethylaminohydrolase 1)
- FOSL1 (FOS like 1, AP-1 transcription factor subunit)
- DGKH (diacylglycerol kinase eta)
- HIVEP2 (HIVEP zinc finger 2)
- SMAD3 (SMAD family member 3)
- CDK6 (cyclin dependent kinase 6)
- TTC28 (tetratricopeptide repeat domain 28)
- PSD3 (pleckstrin and Sec7 domain containing 3)
- KPNA4 (karyopherin subunit alpha 4)
- BCL2L1 (BCL2 like 1)
- TNIP1 (TNFAIP3 interacting protein 1)
- ADAMTS6 (ADAM metallopeptidase with thrombospondin type 1 motif 6)
- ARHGAP26 (Rho GTPase activating protein 26)
- TENM4 (teneurin transmembrane protein 4)
- RIGI (RNA sensor RIG-I)
- ITGA3 (integrin subunit alpha 3)
- DOCK9 (dedicator of cytokinesis 9)
- NCKAP5 (NCK associated protein 5)
- DKK1 (dickkopf Wnt signaling pathway inhibitor 1)
- PYGL (glycogen phosphorylase L)
- ZC3H12C (zinc finger CCCH-type containing 12C)
- NRIP1 (nuclear receptor interacting protein 1)
- IFIT2 (interferon induced protein with tetratricopeptide repeats 2)
- MXRA5 (matrix remodeling associated 5)
- PTK2 (protein tyrosine kinase 2)
- CAP1 (cyclase associated actin cytoskeleton regulatory protein 1)
- PODXL (podocalyxin like)
- EIF4G3 (eukaryotic translation initiation factor 4 gamma 3)
- CD9 (CD9 molecule)
- KDM6A (lysine demethylase 6A)
- INTS6 (integrator complex subunit 6)

Decreased expression (100):
NDRG1, GAPDH, HSP90B1, TRIO, PTMA, TPT1, CD55, ENO1, MT2A, ANXA1, TMSB10, HSPA5, ATP1B1, RPLP1, GOLGA4, TIMP3, S100A10, MEF2A, H1-0, NAMPT, IFI16, ERO1A, CANX, AHNAK, MYOF,
GNAS, LOC112694756, RPL12, RPS8, MORF4L2, OGA, EMP1, DUSP6, RPS6, CALR, RPL34, CLU, SCD, ESYT2, LMAN1, RRBP1, YBX3, SRP54, PGK1, ANLN, STC1, SEC31A, MXI1, IFITM3, RPS19,
RPL26, LIMA1, LGALS1, DDX17, KLF5, SUCO, LGR4, RPS3, RACK1, RPS24, RPS25, KDM3A, CAVIN1, SF3B2, ARL6IP1, FTL, S100A6, ARID4B, RBM39, LDHA, SQLE, RPL23, RPL35A, TMSB4X, MBNL2,
BHLHE40, P4HB, S100A2, RPL13A, COPB1, HDLBP, MINDY2, NAP1L1, AKAP9, IRF2BP2, RPL27A, RPL19, RPL11, RPLP0, MARCKS, IER3, RBPJ, ANXA2, RPL30, GLYAT, CAMK2D, LMNA, ACBD3, FAM13A, RAB1A

Set: Vortioxetine_Hs 766T
Vortioxetine perturbation in Hs 766T cell line (Tahoe Therapeutics)
